# BB-75-JK26_10uM

Organism: Homo sapiens
Source: Harmonizome dataset NIBR DRUG-seq U2OS MoA Box Gene Expression Profiles
Set type: drug perturbation
Association: gene-drug perturbation associations by differential expression of gene following drug perturbation
Measurement: gene expression by RNA-seq

Dose=10uM, 2-Amino-4-{[2-(3,5-dimethyl-1h-pyrazol-1-yl)-2-oxoethyl]thio}-6-(methylthio)pyrimidine-5-carbonitrile targeting RPS6KB1, RPS6KB2, RPS6KB3 (Novartis, 11232915)

Increased expression (14):
RPL28, TIMM8B, GNG5, PSMA7, TNNT1, UBC, PSMB3, CDC20, NDUFS4, MYL6, PRCC, ANXA2, RHOG, SNU13

Decreased expression (7):
ARID3B, CRELD1, ATP6V0C, APEX1, CLU, GRN, EXT2

Link: https://pubchem.ncbi.nlm.nih.gov/compound/11232915
